Organism: Homo sapiens
Source: Harmonizome dataset CM4AI KOLF21J CRISPRi Gene Perturbation Atlas
Set type: gene perturbation
Association: gene-gene perturbation associations by differential expression of gene A following perturbation of gene B
Measurement: gene expression by RNA-seq

Increased expression (307):
DDX17, PITPNM3, ADD1, MSR1, ROBO1, ANPEP, SMIM17, SLC34A2, PODNL1, WDR81, NEURL2, CPT1B, ELMOD1, GPR171, IPCEF1, CREG2, ADGRB1, HCLS1, P2RY13, UAP1L1, TAS2R46, DHRS2, BCL2L15, REEP6, GIPR,
FBXO32, SCN3A, MT1M, GRIN2C, JUN, C1R, PVRIG, ADH6, H3C1, MYO16, BMP1, ZFAND3, SYNE1, ZBTB22, FAU, BTN3A3, ADAMTS15, PROKR2, TMPRSS11D, MAGEA4, SIK3, C1orf56, SCGN, HIBCH, NCMAP,
FSD1, PPARG, ADAMTS9, ZNF284, NUSAP1, SLC5A7, IGFL4, SLC26A4, ZC3H11A, PON1, NFAM1, SPOCD1, MUSK, SFXN3, PGAP2, KDM6B, MID2, SLC39A5, CD2BP2, DNTTIP1, GSG1, NLRP10, SHISA7, RPS6KA4, ASB18,
HEXIM2, HSD3B7, PAX8, ATXN7L1, NOXO1, MAP7D2, DPEP1, PKD1L1, USF1, RASSF10, IQCJ, SGPP2, DUSP15, PTH2, BMP8B, SLC16A8, MOGAT1, SPMIP9, IRAG2, BORCS6, EFNB3, CACHD1, MCFD2, C2orf72, RSBN1L,
RHCG, FOXN4, TAF9B, TRIM38, EMILIN2, GOLM1, MYL10, OR51M1, ARMCX5-GPRASP2, NSD3, LRRC51, DNAI7, EPCIP, KIF1C-AS1, DRC3, C17orf114, CIMAP1B, SMIM45, H2BC18, PVALEF, TMEM238L, ACP7, NPIPB2, IHO1, H2BC14,
PHETA2, CRACDL, HYCC2, BCO2, HTR3E, FCGR2A, SCN10A, TNFRSF19, CCIN, MLLT3, SCRG1, DDX43, NKX3-1, FPR3, ERBB2, P2RY8, KLHL35, KLHL34, AKAP3, PDILT, NDRG1, MRPL2, UROC1, AMZ2, TRPA1,
PARVG, CLEC6A, POU2F3, DLK1, GPR83, MPPED1, MTMR11, PLB1, PGLYRP1, DLC1, APOLD1, GJD2, SCN7A, KLRF1, NDUFC2, TMPRSS11E, MBOAT7, MAP3K19, MIEF2, WFDC6, RPL5, TRADD, BCL2L1, CDH18, IL36R,
ALDH3B1, HSD17B2, TRIM58, SEC14L6, COL17A1, DENND1C, SIAH3, CDHR2, NOX1, DPRX, CFD, TMEM74B, SAP130, TMEM102, NACA2, FNDC9, LRRC40, GNA12, KCNK1, IBA57, SMAD9, PLAT, CERKL, KLHL9, AQP3,
COL6A1, SFRP5, NBPF20, SNRPD1, TSPAN17, SIPA1L1, NAT2, AHRR, WNT10B, ACSS1, EPB41L1, SDR42E1, FBXO15, TTC22, ZNF831, GGA2, GALNTL5, HPCA, NYX, ORM2, DCDC2B, GTF2A1L, RHBDL1, CHRNA9, SAMD8,
LRP5, ARL13B, ANKRD53, MYO15A, DAPL1, SCN1B, FAT2, CCNI2, RIBC1, MYLK2, UPK1A, KCNE1, STK31, ZNF34, DHX36, FGF4, PCDHGA12, PFKFB1, TPH2, NOXRED1, GRM6, HIGD1C, KRTAP13-4, ABRA, BRAP,
ASCL1, LPA, STK35, CHRNB4, CSNK2A3, DAB2IP, TTLL6, F2, CX3CR1, ANKRD11, LONRF2, GNRHR, B3GNT3, B3GNT4, CDK14, IL2RB, VCX, ZAP70, RSPH1, ATP1A2, C2CD2L, IL17C, POLM, CERCAM, SFN,
AMER2, SCN3B, POU3F2, TXNL4A, ZXDC, ALOX15B, ECM1, DNAJC22, IFIH1, LIG4, GNG8, HS3ST6, STAB1, MMP3, CBFA2T3, STOML3, IL18BP, DDX55, ANGPTL1, PADI4, PADI3, DNAJB6, ADRA1B, ZNF319, CLCNKA,
REEP1, CD86, NAT16, C4orf33, NOS2, TTBK1, CENPP

Decreased expression (177):
GSDMD, LENG1, DMRTA1, C5orf63, ZNF181, SPRY3, ARHGEF17, IGHMBP2, KIF26A, ZNF860, NCEH1, EXTL3, HCFC2, CD4, MINDY3, PIP5KL1, ARHGEF35, CUL7, FAM131B, B4GAT1-DT, TMT1A, IQANK1, MEMO1, ARHGAP5, PWWP2B,
GALE, HAX1, SLC16A7, TYMS, ATIC, LINC02983, NAP1L3, NDUFAF8, EVL, TPP1, FSIP2, FZD7, TMEM243, CYB5R1, SYDE1, GFRA2, ARHGDIA, SPSB3, TBX19, TM6SF2, GPR155, SLC25A15, USP27X, CLSTN2, FLYWCH2,
ADCK5, KIRREL2, ZZEF1, ZCCHC8, RAD23A, TIMM17B, SWT1, PARP6, FMNL1, TMEM26, BMF, INO80B, GRHPR, ANO9, GRID1, LEF1, ZNF195, CADM2, FKBP6, FKBP2, FKBPL, ZC3H7B, WASHC3, PTPA, SMIM29,
PTGR3, SCAND3, H4C6, LASP1NB, ATG5, RPS3, POLR2L, SMIM10L2A, SNCA, CFAP43, ZNF256, DVL1, SEPTIN2, CASP10, SORL1, CASKIN1, PGRMC2, DNAL4, GRIPAP1, CCDC43, ATP6V1G2, DOK3, LTAP1, CCDC172, PCDHGA6,
TMBIM1, USB1, KLRG1, PAWR, PTTG1IP, ERICH1, ZSCAN2, EFHC2, CCDC88B, TMEM51, LRRFIP1, ACKR4, CARD8, ZNF211, FUT1, CLPSL2, CCDC183, AEBP1, NANOGP8, DDIT3, ZNF302, BCLAF1, GDI2, MAGEL2, INSL3,
KLHL14, WDR12, C3orf62, NFYB, AEN, AGAP5, CEL, PEX5L, ANKMY2, HK2, ZNF331, FAM227B, PARP1, LGR6, GNG12, ZBTB33, SLCO1B1, FSCN3, EIF4G1, TNFAIP1, SERF1A, VAMP5, TGFBI, DNAJC1, ARHGAP11A,
CHAC1, SH3BGRL3, PRKAB2, REPS2, OSBPL5, ATG16L2, CDK15, GRPEL2, MED8, MANBA, SSPN, BPTF, SAYSD1, GMIP, THEM6, HLA-DMA, ALDH1A3, NCS1, MCPH1, NRXN2, ANKRD44, FLOT1, ZNF286A, ZNF563, ST8SIA5,
DCDC2, RBM27

Set: MANSC1
MANSC domain containing 1 (NCBI Entrez Gene Database, 54682)
